Organism: Mus musculus
Source: Enrichr library HDSigDB Mouse 2021
Set type: gene signatures collected for Huntington's disease research
Resource: https://www.hdinhd.org/

Genes (277):
Abca1, Abhd4, Acad8, Acadl, Acads, Acadsb, Acox3, Actr6, Agtpbp1, Ahcyl2, Aida, Aimp2, Akap11, Aldh1l2, Aldh9a1, Amt, Ankrd17, Arfgap1, Arhgef12, Arid4a, Arl6ip4, Armcx2, Armcx3, Asns, Atp13a1,
Atp1a2, B4gat1, Baalc, Baz1b, Bicd2, Bop1, Bphl, Bri3bp, C1qtnf4, Cacna2d1, Cacul1, Cand2, Ccdc177, Ccdc51, Ccdc88c, Ccdc91, Cd82, Cdc42se2, Chmp6, Clic4, Cnot10, Cntn1, Cntn2, Cntn6, Cobll1,
Cog1, Commd7, Coq3, Coq7, Cpne3, Cradd, Creg2, Crip1, Crtc2, Cstf2, Ctif, Ctsf, Dazap1, Dbt, Dcaf1, Dctn5, Dcx, Decr1, Dgke, Dhrs1, Dido1, Dis3, Dmwd, Dnaja3, Dpp7,
Dpysl3, Dpysl4, Dscam, Dtna, Ebna1bp2, Echdc2, Echs1, Edc3, Egln1, Ehmt2, Eif3i, Eif4a1, Exosc10, Fabp5, Fam117b, Fam120b, Fam151b, Fam169a, Fam185a, Fam20b, Fam98b, Fbxl17, Fcho2, Fdx2, Fen1,
Flt1, Fsd1l, Gad2, Gale, Gatm, Gcdh, Gdi1, Gga1, Glipr2, Glrx2, Gmppb, Gmps, Gnai2, Golga2, Gpkow, Gprc5b, Gpt, Grsf1, Gtf2e2, Gtf2f2, Guk1, Hadh, Hadha, Hcn2, Hdac5,
Hepacam, Hgs, Hip1r, Hmbox1, Hnrnpd, Hnrnph2, Ica1l, Idh1, Igfbp6, Ints1, Ivd, Jam2, Kif21a, Lage3, Lap3, Ldhd, Lemd3, Lpp, Lrrc57, Lrrfip1, Luzp2, Ly6h, Lyrm1, Maoa, Mapt,
Matk, Mblac2, Mbnl1, Mdp1, Mea1, Mecr, Meis2, Metap1, Mettl26, Micall1, Mllt11, Mmab, Mpp7, Mrpl11, Mrpl28, Mrpl39, Mrpl45, Mrps15, Mrps33, Msra, Mta3, Mtarc2, Mthfs, Mtx3, Mvp,
Myl6b, Ncoa7, Ndufs1, Ndufs7, Ndufs8, Neo1, Nit1, Nop14, Npm1, Nsd3, Nsun4, Nup54, Osbpl7, Oxct1, Oxsm, Palld, Pcbp4, Pccb, Pcnp, Pgpep1, Plcd1, Pmm1, Polr1h, Pphln1, Ppif,
Ppm1g, Ppm1h, Ppp1r12b, Ppp3cb, Ppp4r1, Pqbp1, Prickle2, Psma4, Psma6, Psmg3, Psph, Ptbp1, Pter, Pycr2, Pym1, Rab3il1, Rabgap1l, Raver2, Rbbp9, Rbm3, Rell1, Rmnd5a, Rnf114, Rnmt, Rpl5,
Rps17, Rps21, Rufy3, Rundc3a, Sae1, Sart1, Scpep1, Sdr39u1, Setd1a, Setd7, Sez6l, Sfxn1, Shisa4, Slc25a18, Slc35d3, Slc6a11, Smchd1, Snrpb2, Snx24, Snx29, Snx3, Snx6, Spats2l, Spryd7, Src,
Ssh3, Tafa2, Tardbp, Tgfb1i1, Timp2, Tln2, Tmem259, Tmem87a, Tom1, Tor1aip1, Tph2, Tprn, Trmt5, Tsn, Tusc2, Tut1, Uba1, Ube2e3, Ubl7, Uros, Wapl, Xpnpep3, Yap1, Yes1, Ythdf1,
Zdhhc20, Zyx

Gene list: Striatum Protein Module pM20 (Royalblue) PMID26900923
Study: PMID:26900923
